Organism: Homo sapiens
Source: Harmonizome dataset LINCS L1000 CMAP CRISPR Knockout Consensus Signatures
Set type: gene perturbation
Association: gene-gene associations by differential expression of gene A following perturbation of gene B
Measurement: gene expression by L1000 assay

Increased expression (250):
POSTN, MFAP5, TAGLN, CCN2, MMP2, OXA1L, PLXND1, CD320, KRT14, TAC1, KRT7, CES1, AZGP1, RTN2, PELI1, STK10, GOLGA8A, CRABP1, TCTA, PIP, MYBPC1, THBS4, RNPS1, MFAP2, SFRP4,
ADGRG2, TUBB2B, TRIB3, PTPRN2, GSTP1, FXYD5, DHDDS, TSPYL5, PCDH9, PLPP2, ID1, LRPAP1, ARHGEF40, BEX1, CCNA2, NID1, BGN, IKZF1, ATP8A1, PLK2, CACNA2D2, CADM1, GLS, SV2C, SKIC2,
KLHL41, PLS3, GPX4, APOD, IRS2, TIMM13, NKX2-1, BSG, VAMP1, DAPK1, TTN, ACTA1, ASPN, DYNLL1, TNNC1, ALDH1A1, INHBA, SIRT3, PABPC4, XYLT1, MET, AP3D1, TENM3, PDGFRL, JMJD6,
ATP1A2, GPC3, DOCK9, TNNI2, PDE4DIP, DYNC1LI2, CYB5R2, CKM, KRT18, COMP, ETV5, NID2, DHRS2, LGALS1, DCN, AKR1B1, STK25, PLD3, SCD5, IFITM2, SLC7A5, FMO2, POLR2E, PDE4A, SLC3A2,
ZNF589, SLIT2, EML3, MXRA7, PIEZO2, SNAP25, PXDN, CALCA, MN1, SPRY2, TIMP3, PLXNC1, PDZD2, PEG10, MAGED1, IGFBP6, LMNB2, PCDH17, MYH11, ELN, CAVIN1, CYBA, CELF2, APLP2, MYL1,
ACTC1, SNRNP70, SPTBN1, CDH5, AGAP1, SMAD7, NCOA2, NOTCH1, RABAC1, NEFM, KCNJ2, ADGRF5, LAMA2, FZD2, EMP1, SLC7A11, TXLNA, HAUS2, TPBG, FZD10, HCLS1, GPRC5B, SPRED2, CD163, ANO3,
ATP8B1, OXTR, KIAA0930, FBXO2, MAEA, LMNA, INSR, ICAM2, UBE2S, SH3BP4, RALGDS, PEG3, SLC2A6, BSCL2, ITPR3, PPFIA1, STK26, PRKCSH, NEFH, ISLR, PYGM, ANKRD11, CEL, VWF, FXR1,
TIMM22, DCLK1, C1QA, MSN, FBLN1, TLK2, NTRK2, ZNF160, RBFOX1, TNFRSF10B, PLAAT3, EIF3G, EIF3F, RAD21, HMGB3, AKR1C2, SNRNP200, STAT5A, PHLDA1, PMP22, COL2A1, ACADVL, KCTD14, FBLN2, STAB1,
SNRPA, ENTREP1, TRIM29, PBX3, SFN, PTN, AGR2, LRP12, CYP2B6, TUBB4B, FBXW12, ATP5F1D, CXXC1, ARHGEF7, KRT17, SLC35G2, NEAT1, B3GAT1, LEF1, RAB15, MRPS30, MGLL, PLCXD1, CDK5RAP3, SPRY1,
PNISR, KBTBD2, FKBP2, BRD2, PRR11, TM4SF1, CCND3, DDR2, CDH4, ABCA8, CPB1, KLF2, LUM, FILIP1L, CHGB, NUDC, ARAP1, TNNC2, BAZ2A, HPGD, CTSZ, TUBB3, BCAP31, INPPL1, IKBKE

Decreased expression (249):
CAMK2N1, AQP3, SORD, DEFB1, ARG1, PRSS21, ACP3, VCAM1, NVL, RGS10, CRISP3, ECI2, PI3, PDZK1IP1, ALDOB, VAMP8, LGALS2, CLC, CA12, CSTA, MREG, PCK1, CETN2, MS4A3, SLC3A1,
CSRP3, HILPDA, S100A7, BBOX1, S100A12, SCNN1A, GALNT3, IGFBP5, CST6, PITX1, EGLN3, GPX3, AOC1, NMU, PRKACB, FCER1A, DEGS1, TACSTD2, WFDC1, BCHE, GATM, DLEU1, RAB25, BPHL, S100A9,
PCNA, MEIS1, HSD11B1, DNAJC12, GREB1, BANK1, KRCC1, LCN2, MTARC2, RAB29, FOXF1, H2AC6, PCLAF, SH3YL1, CST7, LRRC17, RAD23B, PBLD, PRG2, PLOD2, MPO, CYB5A, MSMO1, NQO2, TMEM45A,
DYNLT1, GSTM3, SLURP1, HSD11B2, ACSM3, MAOB, SLC6A8, BIRC3, AK4, FABP1, AMMECR1, CENPU, CRYL1, MGAM, TNFSF10, DEFA4, RLIG1, SLC44A4, PITX3, CHKB, RNF5, MAL, SSX2IP, RHCG, KLK11,
KLK8, CDC42, BCL2A1, KLK6, KYNU, GCA, FAM162A, AHSP, SEPHS1, DCK, KLK10, EHF, FBXO28, COL4A5, RNASE2, SET, EAF2, KCNJ15, TCN1, ENO2, MAT2B, HBB, SLC2A5, VNN1, BPGM,
STOM, MME, NELL1, ALDH3A2, PALLD, CDH16, HLTF, CDK14, IL1RN, SLC1A1, NPR3, KLK7, DMTF1, SCEL, PLBD1, ERAP2, CYP4F3, SLC4A1, GUCY2C, CLCN3, MATN2, SNX3, CROT, RAB4A, PAH,
MICA, NUDT4, RNF167, ALDH6A1, FXYD2, OLFM4, CTSH, ATP2B4, SLC12A1, APOM, GDI2, CRNKL1, FAM8A1, GBA3, SLC47A1, UBE2E1, PPP3CB, ARL1, TFPI, SERPINB6, DIP2C, SKAP2, MXI1, AMDHD2, F5,
LAPTM4B, TENT5C, ABCC4, PCOLCE2, SLC22A8, RAB33A, KRT13, ALDH4A1, MT1F, UMOD, POLE2, DNASE1L3, TSNAX, LTB, IL18RAP, SLC7A9, COMMD8, EHHADH, TCF21, MCM6, FLOT1, LOXL1, SERPINB4, CAND1, BPI,
SLC17A3, RHOB, CEACAM8, GALNT14, SH3BGRL, CRYBG1, PEX2, RAB13, SELENBP1, SERPINB3, SHROOM2, HBD, TP53TG1, DPYS, AKAP11, PPBP, TDP2, GINS1, C1RL, ZNF185, IL6ST, ATP5F1C, CYP4A11, MOCS2, ANXA6,
CUBN, BCL11A, ATP6V1B1, PEX3, ASF1A, PPP1R11, TYRP1, BDH2, PFKP, CALML3, TMEM100, LYRM4, HAL, SEC31A, BHMT2, INSIG1, DHTKD1, SLC4A4, CA2, SOBP, EFEMP1, GEM, LORICRIN, LIMA1

Set: PDLIM4
PDZ and LIM domain 4. This gene encodes a protein which may be involved in bone development. Mutations in this gene are associated with susceptibility to osteoporosis. [provided by RefSeq, Nov 2009] (NCBI Entrez Gene Database, 8572)
Link: https://ncbi.nlm.nih.gov/gene/8572
